Gene set: CPC013 SKB 24H-vorinostat-10.0
Species: Homo sapiens
Database: Enrichr library LINCS L1000 Chem Pert
Set type: genes differentially expressed after treatment with a drug or compound
Resource: https://clue.io/

Up-regulated or higher (128):
- AKT1 (AKT serine/threonine kinase 1)
- C14orf93 (chromosome 14 open reading frame 93)
- ARID1A (AT-rich interaction domain 1A)
- HNF4A (hepatocyte nuclear factor 4 alpha)
- C6orf120 (chromosome 6 open reading frame 120)
- MELK (maternal embryonic leucine zipper kinase)
- CPNE3 (copine 3)
- RETREG2 (reticulophagy regulator family member 2)
- FAM117A (family with sequence similarity 117 member A)
- ADD3 (adducin 3)
- HMOX2 (heme oxygenase 2)
- MIF (macrophage migration inhibitory factor)
- APBB2 (amyloid beta precursor protein binding family B member 2)
- GRIN1 (glutamate ionotropic receptor NMDA type subunit 1)
- GRK6 (G protein-coupled receptor kinase 6)
- LDLR (low density lipoprotein receptor)
- SLC35F6 (solute carrier family 35 member F6)
- CAMSAP1 (calmodulin regulated spectrin associated protein 1)
- ARL4C (ARF like GTPase 4C)
- BMP15 (bone morphogenetic protein 15)
- CA9 (carbonic anhydrase 9)
- TOR1A (torsin family 1 member A)
- CDC14B (cell division cycle 14B)
- WWC2 (WW and C2 domain containing 2)
- IPO13 (importin 13)
- AMZ2 (archaelysin family metallopeptidase 2)
- EPB41L1 (erythrocyte membrane protein band 4.1 like 1)
- FAS (Fas cell surface death receptor)
- PLXND1 (plexin D1)
- TMEM259 (transmembrane protein 259)
- GRM1 (glutamate metabotropic receptor 1)
- CREBL2 (cAMP responsive element binding protein like 2)
- ARPP19 (cAMP regulated phosphoprotein 19)
- KLF9 (KLF transcription factor 9)
- AMDHD2 (amidohydrolase domain containing 2)
- CD36 (CD36 molecule (CD36 blood group))
- CYB5R4 (cytochrome b5 reductase 4)
- TEDC2 (tubulin epsilon and delta complex 2)
- DRG1 (developmentally regulated GTP binding protein 1)
- APMAP (adipocyte plasma membrane associated protein)
- PIK3R3 (phosphoinositide-3-kinase regulatory subunit 3)
- HLA-DRA (major histocompatibility complex, class II, DR alpha)
- ZNF91 (zinc finger protein 91)
- CDKN2A (cyclin dependent kinase inhibitor 2A)
- DAG1 (dystroglycan 1)
- PGM1 (phosphoglucomutase 1)
- MINDY1 (MINDY lysine 48 deubiquitinase 1)
- DR1 (down-regulator of transcription 1)
- ALDOB (aldolase, fructose-bisphosphate B)
- DNAL4 (dynein axonemal light chain 4)
- DPY19L2P2 (DPY19L2 pseudogene 2)
- MTF2 (metal response element binding transcription factor 2)
- CANT1 (calcium activated nucleotidase 1)
- TRIM2 (tripartite motif containing 2)
- FRMD4B (FERM domain containing 4B)
- HNRNPL (heterogeneous nuclear ribonucleoprotein L)
- ADAM8 (ADAM metallopeptidase domain 8)
- GNAQ (G protein subunit alpha q)
- KNOP1 (lysine rich nucleolar protein 1)
- C2orf72 (chromosome 2 open reading frame 72)
- TRAK2 (trafficking kinesin protein 2)
- C9ORF38
- AKR7A2 (aldo-keto reductase family 7 member A2)
- CTAGE11P (CTAGE family member 11, pseudogene)
- PXN (paxillin)
- CST6 (cystatin E/M)
- ELK1 (ETS transcription factor ELK1)
- ACOX1 (acyl-CoA oxidase 1)
- ATXN2L (ataxin 2 like)
- C6orf62 (chromosome 6 open reading frame 62)
- GUCY1B1 (guanylate cyclase 1 soluble subunit beta 1)
- HPRT1 (hypoxanthine phosphoribosyltransferase 1)
- AKAP9 (A-kinase anchoring protein 9)
- ZNF821 (zinc finger protein 821)
- DHX32 (DEAH-box helicase 32 (putative))
- MAP3K4 (mitogen-activated protein kinase kinase kinase 4)
- DKK3 (dickkopf Wnt signaling pathway inhibitor 3)
- LAMA3 (laminin subunit alpha 3)
- BHMT2 (betaine--homocysteine S-methyltransferase 2)
- PPP1R3D (protein phosphatase 1 regulatory subunit 3D)
- AGFG1 (ArfGAP with FG repeats 1)
- MLLT11 (MLLT11 transcription factor 7 cofactor)
- KCNK10 (potassium two pore domain channel subfamily K member 10)
- DEXI (Dexi homolog)
- HSPH1 (heat shock protein family H (Hsp110) member 1)
- EPS8L1 (EPS8 signaling adaptor L1)
- C1QB (complement C1q B chain)
- MTERF3 (mitochondrial transcription termination factor 3)
- AURKA (aurora kinase A)
- CALU (calumenin)
- CA12 (carbonic anhydrase 12)
- ENPP1 (ectonucleotide pyrophosphatase/phosphodiesterase 1)
- GHR (growth hormone receptor)
- ACOT9 (acyl-CoA thioesterase 9)
- FBL (fibrillarin rRNA 2'-O-methyltransferase)
- IQGAP1 (IQ motif containing GTPase activating protein 1)
- ELAVL4 (ELAV like RNA binding protein 4)
- DNPH1 (2'-deoxynucleoside 5'-phosphate N-hydrolase 1)
- ANXA7 (annexin A7)
- ZNF862 (zinc finger protein 862)
- CTNNA1 (catenin alpha 1)
- AKAP10 (A-kinase anchoring protein 10)
- CCL18 (C-C motif chemokine ligand 18)
- HMGXB4 (HMG-box containing 4)
- BNC2 (basonuclin zinc finger protein 2)
- ZNF586 (zinc finger protein 586)
- GOLGA1 (golgin A1)
- AKAP1 (A-kinase anchoring protein 1)
- SIRAL2 (SIR2 antiphage like 2)
- APAF1 (apoptotic peptidase activating factor 1)
- CARMIL1 (capping protein regulator and myosin 1 linker 1)
- NT5DC2 (5'-nucleotidase domain containing 2)
- CALM1 (calmodulin 1)
- SLC35B1 (solute carrier family 35 member B1)
- PTK2B (protein tyrosine kinase 2 beta)
- CYB5R1 (cytochrome b5 reductase 1)
- ZNF83 (zinc finger protein 83)
- NUDCD3 (NudC domain containing 3)
- CMPK1 (cytidine/uridine monophosphate kinase 1)
- ATP6V0A2 (ATPase H+ transporting V0 subunit a2)
- ASS1 (argininosuccinate synthase 1)
- ERBB2 (erb-b2 receptor tyrosine kinase 2)
- GK (glycerol kinase)
- KIT (KIT proto-oncogene, receptor tyrosine kinase)
- EIF4EBP1 (eukaryotic translation initiation factor 4E binding protein 1)
- BCL7B (BAF chromatin remodeling complex subunit BCL7B)
- GP9 (glycoprotein IX platelet)
- NAXD (NAD(P)HX dehydratase)

Down-regulated or lower (155):
AAMDC, AASDHPPT, ACVR1, ADD3, AGAP2, AGER, AKT3, ALG12, ALMS1, ALOX5AP, ALX3, ANK2, APOBEC3G, ARHGAP25, ARHGAP33, ASGR1, ATG4A, ATMIN, ATP2A3, ATP6V1C1, ATP8A1, ATP8B2, ATRAID, BCKDK, BCL10,
BCR, BCS1L, BHLHE40, BICD2, BLCAP, BOP1, BPHL, BRD4, C1QBP, CA4, CAD, CAMK2G, CAV2, CCDC81, CD24, CD247, CD52, CDC14A, CDC45, CDH6, CFLAR, CHAC1, CLEC7A, COIL, COMMD4,
COPS2, CORT, CRTC1, CYP2A7P1, CYTH1, DICER1, DMAC2L, DNAJC6, DOCK6, EIF3M, EIF5A, ENTREP3, EPRS1, FRMPD4, FZD1, GAPDH, GATA1, GNAT1, GRM1, GRM4, GRM5, H4C4, HAX1, HBB, HDAC6,
HEMK1, HINT1, HLA-DMA, HSD17B11, HSPA13, ID3, ID4, IFNA14, IGF2R, IGFALS, IL22RA1, IQGAP1, ISG20, ITCH, JPT2, KBTBD2, KCNK5, KDM4A, KDM6A, KIAA0894, KLK2, KNL1, LILRB2, LINC01565, LPCAT4,
LSM5, MAGOHB, MEAK7, MFAP3L, MFNG, MFSD1, MMP2, MOG, MPP3, MTCL1, MVB12B, NAV2, NCKAP1, NOSIP, NPAS2, NPHS1, NPY4R, NQO2, NRCAM, NTS, NUP133, NUP98, OAZ2, P2RY13, P2RY14,
PDE4DIP, PGGT1B, PHC1, PLK1, PLSCR2, PLXNA1, PPFIBP2, PPP1CA, PPP1R14B, PRPF40A, PTGDR, PTGER3, PTGES, RBM15B, RFC2, RFX5, SH3BP5, SLC19A4P, SLC29A1, SPICE1, TAX1BP1, TCF12, TCF3, TESK1, TUBB6,
VAMP2, VCL, WSB1, ZNF79, ZNHIT6
